Silenced gene: CSNK2A3
Species: Homo sapiens
Database: CM4AI KOLF21J CRISPRi Gene Perturbation Atlas, Harmonizome

Up-regulated genes (281):
AANAT, ABCF1, ACOT12, ADAM12, ADAMDEC1, ADAT3, ADGRG2, AHCYL1, AKR1B15, AKR1C2, ALDOB, ALOX15B, ALPK2, ANKMY2, ANKRD31, APOB, ARHGDIB, ASH1L, ASTL, ATF2, AVPR1B, AWAT1, BCL7A, BDKRB1, C15orf62,
C16orf78, C1QL1, C1QL3, C1QTNF2, C9orf43, CA9, CABCOCO1, CACNG1, CAPS2, CATSPERG, CBFA2T3, CBY2, CCDC198, CD160, CD163, CD79A, CDH12, CDK3, CELA1, CEND1, CER1, CFAP299, CHIA, CHST11, CIMAP2,
CIRSR, CKAP4, CLCA2, CLDN34, CLDN9, CLEC5A, CMC1, CNTFR, CNTN6, COL15A1, CORO2A, CORO6, COX7A1, CPED1, CPPED1, CRYAA, CRYBB3, CUZD1, CXCL1, CXCL2, DCAF4L1, DDX53, DHRS9, DNAI7, DSG3,
DSPP, DYTN, EGR4, EMX2, ENTPD8, EOMES, EPRS1, EXOC1L, FABP1, FAM180B, FAM187B, FAM221B, FAM78A, FCRL5, FEM1C, FETUB, FGF10, FKBP1C, FNDC1, FNDC9, FOXG1, FPR3, FRK, FRMD4A, FSCN1,
FTSJ1, GABRR2, GARIN6, GBP6, GJA5, GJB3, GJC2, GLYAT, GMDS, GMFG, GOLGA6A, GOLGA8R, GOLGA8T, GPKOW, GPR12, GPR150, GPR179, GPR84, GRAP2, GRHL1, GYPE, H2AC1, H3C13, H4C14, HCRTR2,
HLA-DPA1, HMGCLL1, HRCT1, HRH1, HTRA1, HUS1B, ICAM2, IFIT2, IGFBP5, INTS6L, IRF8, ITGAL, ITGB7, ITIH2, ITK, KIF19, KLHDC8A, KLHDC9, KLHL6, KRT12, LCN15, LGALS12, LMBR1, LRRC43, LRTM2,
LVRN, LY6G5C, MAP4K4, MAPK6, MDFIC2, MED12L, MEIKIN, MIA, MLIP, MLST8, MORN5, MPI, MS4A4A, MS4A4E, MT1HL1, MYH7B, MYL3, MYOCOS, MYOM2, NDP, NECAB2, NLRP10, NLRP9, NMBR, NOTUM,
NOX1, NPFF, NPR3, NT5C1A, NTM, NWD1, OAZ2, OR2A25, OR56A3, OR7C1, ORC3, OTUD6A, PADI4, PARP15, PAX3, PCDHB12, PCDHB9, PCDHGA1, PCDHGA4, PECAM1, PER2, PGM5, PLA1A, PLAAT2, PLIN1,
PMP2, PNLDC1, POLH, POMP, PPIE, PPM1K, PRR22, PSKH2, PVRIG, RAB44, RASAL1, RASL10A, RBFOX1, RBM44, RETNLB, RGPD1, RNF224, RNF39, RNF6, RORC, RTL8A, SAG, SBNO2, SCGB3A1, SCNN1D,
SCRN1, SELENBP1, SEMA3A, SFPQ, SHISA3, SHISA7, SLC17A6, SLC28A2, SLC28A3, SLC2A12, SLC2A5, SLC2A8, SLC35D4, SLC38A8, SLC6A18, SLC6A2, SMCO4, SMIM10L1, SMIM17, SPAAR, SPACA3, SPDEF, SPINK6, SPINT4, SPMAP1,
SPTAN1, STYXL2, SUPT20H, TATDN3, TBC1D14, TERF2, THSD7A, TMEM100, TMEM237, TNFRSF11B, TOMM20L, TRAF3IP3, TRANK1, TRIM29, TRIM55, TRIM67, TSGA10IP, TSLIG1, TSPAN1, TYW1, UBE2V2, UNC5D, UTRN, VTA1, YIPF7,
ZMYM3, ZNF436, ZNF532, ZNF541, ZNF792, ZNHIT6
